Organism: Homo sapiens
Source: CM4AI KOLF21J CRISPRi Gene Perturbation Atlas, Harmonizome

Up-regulated genes (192):
ACOT12, ACTR3C, ADAM29, ALLC, ANGPTL5, ANKRD63, ANO8, APOBEC3H, APOC4, APOE, ARR3, ARSJ, ASB10, ASXL1, B3GNT6, B4GALNT1, BDNF, BOK, BPIFC, BTBD16, C11orf16, C13orf46, C20orf204, C22orf31, C3orf22,
C3orf80, CBY2, CCDC42, CD177, CD1C, CD209, CD22, CD86, CDCP2, CFAP58, CLDN14, CLDN22, CLEC14A, CLIC6, CNTNAP4, CSRNP1, CTAGE4, CTRB1, CTSD, CYP2D6, CYP4F12, DAO, DCAF4L1, DDIT3, DEFB119,
DMAC2L, DNASE1L2, DOK2, DRC1, DUXB, EPB42, ERMN, ESCO1, ETFBKMT, FAM107A, FBXO39, FBXO41, FUT5, FYRD1, FZD1, GALR2, GJA3, GOLGA8T, GRIA2, HNF1B, HOXC13, HSPB7, ICAM4, IL20RB, IL2RG,
ILF3, IRAK4, IRX1, ISLR, ITGBL1, ITPRID1, KCNS1, KCNS2, KIAA0040, KISS1, KLHL6, KRTAP13-4, LGALS3, LGALS3BP, LILRA6, LRRC15, LY6S, MDFIC, METTL14, MKNK1, MLN, MT1M, MYEOV, MYLK2, MYOM2,
MZB1, NANOS3, NARS1, NCR3, NDFIP1, NELFCD, NFAM1, NINJ1, NPHS2, NUPR1, NUTM2G, NXPE2, OR14A16, OR1B1, OR5A1, OR8D4, OTOP2, P2RY13, PADI1, PALMD, PCDHA1, PCDHGA1, PCDHGB3, PENK, PGLYRP2,
PITPNA, PLD4, PLEKHS1, PLVAP, PNOC, PNRC2, PODN, POU2AF1, PP2D1, PPP1R14D, PRDM12, PRICKLE4, PRSS55, PSAPL1, PTGER1, PTGER4, PVRIG, RAB14, RAET1E, RALA, RASGRF1, REC114, RIPK3, RPL14, SLC10A5,
SLC22A8, SLC26A1, SLC36A2, SLC6A20, SLC9A3, SLFN12L, SLFN14, SMIM28, SPATA25, SPATA31C1, ST6GAL1, STT3A, SULT1A1, SUN5, SYBU, TBX22, TEX13C, TEX26, TGM4, THEMIS, THTPA, TLR4, TMCO2, TMEM276, TMEM71,
TNR, TRPC5OS, TTC24, TULP4, UBE3B, UCN, UFSP2, UPB1, VSX2, XCR1, ZBTB25, ZC2HC1B, ZNF106, ZNF134, ZNF282, ZNF597, ZNF683

Silenced gene: ZNF879
